Compound: myricetin
Species: Homo sapiens
Database: DSigDB
Evidence: expression signature from Connectivity Map microarrays

Down in HL60 cells (9):
TIPARP BCL2 CYP1B1 KIAA0930 MIR124-1HG MIR124-1 XYLT1 NFE2 FUCA1

Up in HL60 cells (20):
CCNE2 CXCL2 CXCL8 GCLM GSR KYNU MCL1 ME1 NQO1 NT5E PGD PHLDA1 PIR PTX3 RIT1 SPP1 TFEC TNFAIP2 TRIB2 TXNRD1

Up in MCF7 cells (1):
- CFDP1 (chromatin remodeling protein CFDP1)

Down in PC3 cells (2):
CYP1B1, HIPK2

Up in PC3 cells (9):
CXCL8, DDIT3, HERPUD1, HMOX1, PDX1, POLH, SEMA6A, SPAG8, UTP14A
